# ARNTL2 KD HUMAN GSE50588 CREEDSID GENE 2785 DOWN

Organism: Homo sapiens
Source: ChEA3 benchmark signatures
Content: genes that go down after a single transcription factor is knocked out, knocked down or overexpressed (GEO study)

Genes (277):
COPRS, CMKLR2, IL10, WTAP, VCL, CNTRL, PLAA, ATAD3A, ISCA1, ZDHHC8, SLC35F2, TAF15, EIF2S1, ADM, YIPF1, ARL16, VMA22, DUSP11, BYSL, SCIMP, COL5A1, MYBL2, AP1S2, RBM12, OMA1,
SNRPB, RPL12, AP1G1, TGOLN2, PIPSL, YIPF3, PPWD1, RPL5, ZNF583, SCYL1, NSMAF, TMEM131, RALB, ACTR1A, FBXW5, EVL, ACSL5, VPREB3, ACP2, ITPR3, CYB5R5, TESC, SERPINB6, FAIM, RIDA,
CHST2, UNC50, IFI44L, NDUFS2, WDR48, GLOD4, TAX1BP1, NKIRAS2, LCP1, UFM1, ATP6V0E2, PLEKHM2, TLK1, ANXA4, TRPS1, FAM89B, WSB2, ARPC5L, FHOD1, CYP1B1, ZC3H12A, ZFAND1, CREB3, PSMD8, NCF2,
SH3GLB2, FN3KRP, CNBP, CARMIL1, SPOPL, ARGLU1, LTV1, LYST, IK, ZGPAT, XPOT, DBNDD1, NOLC1, GMNN, DENND6B, MT1E, HNRNPA1P33, GTF2I, RETREG3, CAPN1, ANAPC7, ZNF557, MT1F, JAK1, USF1,
CERKL, CCNI2, ZYX, A4GALT, SGSM2, ZNF830, S100A9, WDR1, PNKP, YRDC, UHRF2, EIF5A, EXOC7, CFDP1, EDRF1, TATDN1, TBX21, BIK, SNX11, ATP2A3, DCAF6, ECHDC2, TMEM207, PON2, CLPX,
BTF3, AKT1, ORMDL2, YWHAZ, GLCCI1, P2RY11, SNF8, LSM6, BTG2, ADRA2B, MAD2L1BP, PPIL1, TMEM9B, MGAT1, NLK, FCRL5, VAMP1, CNTNAP1, G3BP1, MATR3, CUL4B, RGL1, ELP3, XIST, VNN2,
BZW1, PFDN2, ARID5B, IRF7, GOLGB1, PRPF19, ERGIC3, LRRC14, IGSF3, S100A4, PPP1R18, TAF7, EIF5B, NMI, ENTPD1, MCOLN2, OGDH, MFAP1, FLOT2, DMAC2, DRC4, PTPA, UNC93B1, AXIN1, HSPD1,
IFI6, MED22, ASB16, ILKAP, MYC, DDIT4, SLCO4C1, KLHL20, VHL, IRAG2, ARPC4, MAT2A, S1PR1, SFPQ, ZNF264, ZNF512B, GPX7, ZNF511, TLN1, PEA15, PLEKHO1, PTGES3L-AARSD1, CCNT1, SF3A2, CCR7,
TSNAX, SERPINB9, COMMD7, UTP4, SUGP2, GBP1, CHI3L2, KDM3A, EPM2AIP1, NIPSNAP1, PIP4K2B, PSMC3, CSK, BCAR3, ZNF222, NAPSB, TMEM185A, PAF1, HMX2, GPBP1L1, CHTOP, MAGEF1, PRKCSH, HSD17B7P2, IL27RA,
TMEM263, FCRL4, FKBP15, ILK, ACTA2, MSTO1, LAG3, DENND10, PARP14, MEPCE, EVI5L, CCNQ, ZNF326, ITGA4, SURF6, GUF1, LPIN1, CXCR3, ARHGAP30, TP53, CRYM, ACADVL, DDX42, ITPRIPL2, ZC3H18,
ZFYVE21, TSC22D2, PTCD1, CLINT1, CIRBP, RIPOR1, LILRB2, DAGLB, ZNHIT2, RAN, SLC43A2, SPTSSB, OAZ2, AATF, CREBBP, FGGY, GPR15, NSMCE3, KAT2A, CMPK2, CD151, RESF1, PORCN, GNA13, USB1,
GNL1, TMEM200A
